# Desipramine Brain - Nucleus accumbens naive x treated 15mg-kg 2x daily GSE71527

Organism: Mus musculus
Source: Enrichr library RNA-Seq Disease Gene and Drug Signatures from GEO
Set type: genes differentially expressed between conditions of a GEO RNA-seq study
Resource: http://www.ncbi.nlm.nih.gov/geo/

Up-regulated or higher (498):
Ndn, Acaa1a, Peg10, Abca1, Cpne5, Gpx3, Gng7, Scg2, mt-Nd1, Gpr37l1, Nwd1, Wdr6, Erich3, Lonrf2, Irs4, Fyco1, Prrc2b, Slc24a3, Ubr5, Myo10, Kmt2d, Unc13c, Plppr3, Atp1a2, Kctd12,
Elmo1, Tnrc18, Etnk1, Aff4, Prkcd, Tspoap1, Mobp, N4bp1, Csrnp3, Dpp6, Slc32a1, Csrp1, Chd3, Ndrg2, Grb10, Strip2, Ncam1, Zim1, mt-Nd2, Sparcl1, Gja1, Tubb2b, Nalcn, Map2, Gprc5b,
Ntrk2, Akap5, Adcyap1r1, Kidins220, Akap9, Pnma3, Gpr88, Wfs1, Amotl1, Ecel1, Dtx1, Ank3, Adar, Zbtb20, Wdfy3, Abat, Glud1, Fhl1, Gad2, Ache, Scd2, Fchsd2, Resp18, Rreb1, Pgap1,
Samd4, 2510009E07Rik, Foxo1, Cnp, Tmem47, Cpne2, B3galt5, Vat1, Clptm1, Tril, Dlk1, Rasgrf1, Cadm1, Hpcal1, Astn1, Unc5d, Gm42927, Dner, Trak2, Msi2, Ywhaq, Timp3, Arhgef10, Gprasp2, Abhd4,
Ppp1r16b, Atp6-ps, Gabrb1, Nap1l5, AC149090, Gprasp1, Mbp, Plpp3, Dzank1, Ptpn5, Fgfr1, Pde1c, Gm28438, Adamts3, mt-Nd5, Slc6a11, Iqsec3, Scn3b, Nopchap1, Ddx17, B630019K06Rik, Cyld, Wsb1, Tox2, Mboat7,
Tspan2, Gfra1, Rai1, Tmem178b, Mlc1, Ogt, Cacna2d2, Celf3, Rgs8, Mtrnr2l7, Samd14, Doc2b, Enah, Apc2, Klhl13, Nrsn2, Pdgfra, Acsbg1, Nisch, Impact, Tbl1x, Clic4, Hap1, Rtl8a, Gabrg1,
Ubr4, Araf, Zcchc24, Igsf1, Drd2, Nedd4, Celf6, Rpl10, Fnbp1, mt-Co3, Lsamp, Cpe, Htr2c, Tmem255a, Meis2, Kif5b, Ip6k1, Usp29, Pdyn, Ncoa4-ps, Ahi1, Tomm20, Kcnab1, Nf1, Grik2,
Itpkb, Macf1, Agrn, Adgrg1, Fto, Rasd2, Irs2, Xpr1, Snx27, Lhfpl3, Rpl3, Cracd, Psd2, 5031439G07Rik, Rragb, Gap43, mt-Nd4, Pak3, Zmym3, Grm5, Map4, Zdbf2, Rgs17, Cers2, Gnas,
Leng8, Camk2d, Dnaaf9, Gucy1a1, Timp2, Sv2c, Mal, Shisa7, Prkacb, Caskin1, Kcnj10, Arnt2, Huwe1, Pcdh17, Canx, Carmil3, Nynrin, Tspyl4, Sgsm1, Col6a1, Gaa, Csdc2, Isoc1, Rgs9, Sdc3,
Dst, 2310022B05Rik, Abca2, Mdn1, Gad1, Arhgap33, Baiap3, Cbx5, Ubc, Slc6a6, Tmx4, Ric8b, Son, Slc2a13, Ptpro, Camta1, Tenm4, Prpf8, Man1a, Galnt16, Gm28661, Mlec, Kmt2a, Rap1gap, C4b,
Rcan3, Phldb1, Pdzd2, AC152063, Gng4, mt-Cytb, Gabrg3, mt-Atp6, Dennd5a, Olig1, Cntnap2, Usp9x, Zcchc18, Ryr3, Slc1a3, Etnppl, Gnal, Podxl2, Pacs2, Pcbp2, Eeig2, Grid1, D430019H16Rik, Sirt2, mt-Nd6,
Sox1, Blcap, Ripor2, Sorbs1, Abhd3, Prmt2, Slc12a5, Rpl31, Pygb, Slc22a17, mt-Nd4l, Efnb3, Tafa5, Ap1s2, Gria1, Inpp5f, Nova1, Kcnd3, Glul, Glg1, Lrig1, Gstm1, Arglu1, Phactr1, Pptc7,
Sall2, Cbarp, Aldh5a1, Ampd2, Sf1, Disp2, Ttc3, Scn5a, Pcdhgc3, Snhg11, Vldlr, Gpld1, Gnl3l, Adcy5, Rbm5, Plxnc1, Qki, Slc4a4, Sparc, Ece2, Fbxo10, Sptb, Pde1b, Dnajc27, Ptch1,
Zic1, Crim1, Mtcl2, Nrxn3, Fgf1, Kmt2c, Begain, Tia1, Syt6, Atp1b2, Ube3a, Srrm1, Tmem158, Selenop, Plekhb2, Gabrq, Usp11, Fgfr3, Slc6a1, Gm21092, Ubb, Tulp4, Gpr101, Lrp1, Adgrl3,
Fndc3a, Prkar2b, Peg3, Rps11, Spock3, Tenm1, Mycbp2, Pkd1, Pea15a, Trim35, Usp34, Plxnb1, Vat1l, Sez6, Ntrk3, Slc38a1, Epm2aip1, Zeb1, Kazn, G3bp2, Pnma8b, Dgkb, Minar2, Rpl14, Agt,
Spock2, Zkscan16, Scn3a, Itih3, Rps6ka2, Rtl5, Ntn1, Ass1, Tnks, Fkbp1a, Pbx3, Pcdh8, Arhgap36, Tbc1d16, Rit2, Zcchc12, Tial1, Pianp, Nos1, 6820431F20Rik, Prrc2a, Tspyl2, Sema6d, Fat1, Arpp21,
Bcr, Nsg1, Gnai2, Serpine2, Pdxk, Edil3, Mtss2, Fam107a, Robo1, Camk1g, Rims3, Pnck, Tro, Srsf5, Klhl7, Ttyh1, Epas1, Cpne7, Sgsm2, Ttyh3, Ncdn, Sesn3, Trp53bp1, Vgf, Kirrel3,
Dnm3, Ptprz1, Erbin, Epb41l3, Calb2, Cd81, Tcaf1, Tmem130, Mecp2, Myrf, H3f3b, Eef1a1, Ago2, Dock10, Cdc42bpa, Txndc5, Aldoc, Scarb2, Ntsr2, Lars2, Srcap, Apoe, Col25a1, Slc25a18, Rab9b,
Sash1, Dgkk, Lhx6, L1cam, Hdac11, Vstm2a, Lypd1, Ednrb, Arhgap6, Ankrd6, Dock4, Hipk2, Sik3, Mid1ip1, Tnrc6a, Stox2, Prepl, Zer1, Srrm2, Zwint, Rpl9, Srebf1, Zcchc14, Six3, Slc6a9,
Fus, Tnk2, Bcan, AW551984, Rere, Slc7a14, Usp24, Nnat, Kcnn3, Pnma8a, Spag9, Klhdc10, Dzip3, Magee1, Fry, Prrc2c, 2610005L07Rik, Necab2, Rpsa, Cds2, Mgrn1, Maged1, Ppfia4

Down-regulated or lower (494):
Stum, Aak1, Actb, Actr1b, Actr2, Adap1, Adarb1, Adcy1, Add1, Adgrb1, Adgrb2, Adgrl1, Adora1, Agap2, Agtpbp1, Akr1a1, Aldoa, Amph, Ank2, Anp32a, Ap1s1, Ap2m1, Ap2s1, Apbb1, Apc,
Aplp1, Aplp2, App, Arf1, Arf3, Arhgap32, Arhgef25, Arl6ip1, Arpp19, Asap1, Nat8l, Atp1a1, Atp1a3, Atp1b1, Atp2a2, Atp2b1, Atp2b2, Atp2b4, Atp5f1a, Atp5f1b, Atp5f1d, Atp5mc3, Atp5mg, Atp5pd, Atp6ap1,
Atp6ap2, Atp6v0a1, Atp6v0c, Atp6v0e2, Atp6v1a, Atp6v1b2, Atp6v1c1, Atp6v1d, Atp6v1e1, Atp6v1g2, Atp6v1h, Atp9a, Atrnl1, B3gat1, Baiap2, Basp1, Bex2, Brinp1, Brsk1, Bsg, Bsn, Cabp1, Cacna2d1, Cacnb3, Cadm2,
Cadm4, Calm1, Calm2, Calm3, Camk2a, Camk2b, Camk2n1, Camkk2, Camkv, Camta2, Cap2, Cbx6, Cck, Ccn3, Cdc42, Cdc50a, Cdh13, Cdk14, Cdk16, Cdk5r1, Cdk5r2, Cdkl5, Celf2, Celf4, Cfl1,
Chchd2, Chgb, Chn1, Ckb, Ckmt1, Clstn1, Clu, Cnbp, Cnksr2, Cox4i1, Cox5a, Cox6a1, Cox6b1, Cplx1, Cplx2, Creg2, Cst3, Ctsb, Ctsd, Ctxn1, Cx3cl1, Cyfip2, Ilrun, Dclk1, Dctn2,
Ddn, Dgkz, Diras2, Dkk3, Dlg4, Dlgap1, Dmtn, Dmxl2, Dnajc6, Dnm1, Dock3, Dusp3, Dynll1, Dynll2, Eef1a2, Efhd2, Egr1, Eid1, Eif4a2, Eif4g2, Eif4g3, Enc1, Eno1, Eno2, Enpp2,
Ensa, Epha5, Ephb6, Epn1, Erc2, Etl4, Fam131a, Fam131b, Fam163b, Fam171b, Fam234b, Fam81a, Fbxl16, Fbxw7, Fkbp8, Frrs1l, Fth1, Gabarapl1, Gabbr2, Gapdh, Gas7, Gde1, Gdi1, Ghitm, Gls,
Gm29216, Gnao1, Gnb1, Golga7b, Gpd1, Gpm6a, Gpm6b, Gpr26, Gpx4, Gria3, Grin1, Grin2b, Hba-a1, Hba-a2, Hbb-bs, Hivep2, Hk1, Hlf, Hmgcs1, Hpca, Hpcal4, Hrh3, Hsp90aa1, Hsp90ab1, Hspa12a,
Icam5, Ids, Igf2, Igsf21, Ipcef1, Itpr1, Kalrn, Kcna2, Kcnab2, Kcnf1, Kcnh3, Kcnh7, Kcnip3, Kcnj3, Kcnj4, Kcnj9, Khdrbs3, Kif1a, Kif1b, Kif5a, Kif5c, Kifap3, Kifc2, Klc1, Klf13,
Ldha, Lingo1, Lmo3, Lmo4, Lpgat1, Lynx1, Mal2, Map1a, Map1b, Map1lc3a, Map3k10, Mapk1, Mapk10, Mapt, Matk, Mdh1, Mef2c, Mical2, Mllt11, Mmd, Mmp17, Mpped1, Mrfap1, mt-Co2, Mt3,
Mtpn, Myl12b, Myl6, Myo5a, Napb, Ncald, Nckap1, Ncoa4, Ndrg3, Ndrg4, Nefl, Nefm, Nell2, Nfe2l1, Ngef, Nptn, Nptx1, Nptxr, Nr4a2, Nrcam, Nrgn, Nrxn1, Nsf, Nsmf, Ntm,
Nudt3, Ogfrl1, Olfm1, Opcml, Osbpl1a, Oxct1, Oxr1, Pafah1b1, Pak1, Pcp4, Pcsk1n, Pcsk2, Pde1a, Pebp1, Pfkl, Pfkm, Pfkp, Pfn2, Pgam1, Pgk1, Pgm2l1, Phf24, Phyhip, Pip5k1c, Pitpna,
Pkm, Plcb1, Pld3, Plp1, Ppfia3, Ppia, Ppm1e, Ppm1l, Ppp1cc, Ppp1r1b, Ppp1r9b, Ppp2ca, Ppp2r2c, Ppp3ca, Ppp3cb, Ppp3r1, Prdx2, Prdx5, Prkar1b, Prkcb, Prkce, Prkcg, Prkcz, Prrt2, Psap,
Psd, Psd3, Psip1, Ptk2, Ptk2b, Ptms, Ptn, Ptprd, R3hdm1, R3hdm2, R3hdm4, Rab11fip4, Rab15, Rab2a, Rab3a, Rab6a, Rab6b, Rap1gap2, Rap1gds1, Rapgef4, Rapgefl1, Rasgrp1, Rbfox1, Rbfox3, Reep5,
Rgs4, Rgs7bp, Rims1, Rnf112, Rnf157, Rnf187, Rock2, Rph3a, Rpl13a, Rpl19, Rpl37a, Rpl41, Rpl8, Rplp1, Rplp2, Rps14, Rps15, Rps24, Rps3, Rpsa-ps10, Rrp1, Rtn1, Rtn3, Rtn4, Rundc3a,
Scamp5, Schip1, Scn1b, Scn2a, Scn2b, Scn4b, Scn8a, Sec14l1, Selenow, Sema7a, Serf2, Serinc1, Serinc3, Serpini1, Sh3gl2, Shank1, Sirpa, Skp1, Slc17a7, Slc1a2, Slc24a2, Slc25a22, Slc25a4, Slc39a10, Slc4a10,
Slc6a17, Slc8a2, Smim13, Snap25, Snap91, Snca, Sncb, Snph, Snrpn, Sod1, Sorbs2, Sorl1, Sort1, Spop, Sprn, Sptan1, Sptbn1, Sptbn2, Sqstm1, Srcin1, Sst, St3gal5, Stk32c, Stmn1, Stmn2,
Stmn3, Stmn4, Strbp, Stx1a, Stxbp1, Sult4a1, Sv2b, Syn1, Syn2, Syngr1, Synj1, Synpo, Syp, Syt1, Syt11, Syt13, Syt7, Tagln3, Tbr1, Tcf4, Tef, Thra, Thy1, Tle5, Tmem132a,
Tmem151a, Tmem151b, Tmem181a, Tmem181b-ps, Tmsb4x, Tpi1, Tpm1, Tppp, Tpt1, Trank1, Trim37, Trim9, Trp53inp2, Tspan5, Tspan7, Ttc9b, Tuba1a, Tuba1b, Tuba4a, Tubb5, Tubb2a, Tubb3, Tubb4a, Tubb4b, Tyro3,
Ube2ql1, Uchl1, Unc13a, Uqcrh, Vamp2, Vcp, Vdac1, Vsnl1, Wasf1, Wdr13, Ywhab, Ywhae, Ywhag, Ywhah, Ywhaz, Zbtb18, Zfp365, Zmat2, Zmiz2

Study: GSE71527
